VAT1
Homo sapiens, CM4AI KOLF21J CRISPRi Gene Perturbation Atlas, Harmonizome

Up-regulated genes (240):
ANKRD33 IL25 CYP2F1 IPO13 ARSF CTXND1 GJA3 HMX1 ANKRD31 C8orf90 MAB21L2 PSG3 KBTBD3 HDGFL2 CLDN2 NUP98 PRELP PRND NANP TRERF1 FGD2 CENPU ROPN1 BMX PCP2
ATP2A2 SFTPB TSSK4 GUCY2F AANAT PAX7 CASP10 FAHD2A KRTAP5-9 CYP2C9 CRYBA1 GLIPR1L2 NACAD OBI1 EIF5A MYH1 ALPG NRL CDK13 PRR22 IL18 AMBRA1 S100A7 XPNPEP2 IL40
ANXA13 SSTR5 GALNT15 CROCC2 PLA2G12B COX8C CLEC18B TRAPPC4 MED17 EGR3 RSAD2 HNMT CSNK2A2IP DCAF4L1 ATP6V0D2 PRDM12 OR7D2 FXYD2 HMGCLL1 VPS54 SLC6A18 NR2F1 HNRNPF LOC124906892 INAFM2
KLHL34 LY6K TNFRSF11B MIOX MUC7 SP4 SNRNP40 COBLL1 BTBD16 NHLRC4 LY6H POFUT2 SPAG8 MYLK2 MLANA LAIR2 FAAP24 HPS1 C17orf114 ZNF501 CDK12 HOMER1 ERICH5 AKR1A1 RS1
SLC11A1 GPR52 BET1 BDKRB1 SOX14 SPATA31G1 SLCO2B1 INTS13 METTL21C OR2A1 C6orf58 CCER1 PRSS2 ZNF550 ENTREP3 FGF10 FCRL5 ZNF480 TGM1 STX11 INKA1 LCN15 ZNF626 PTER IL17B
OR56B2 SSTR3 ADAM29 NNAT PKP1 RIMBP2 KCNC2 NLRP8 TREH HSPB7 PLGLB2 EEF1D TCHH GSTZ1 GSTT4 SIDT1 DNAH12 WFDC6 M6PR NOTCH2NLB TMIE DMRTB1 AFDN ABCD2 CRYAA
PLCZ1 APOL1 IZUMO3 IL1R1 CCR4 GBP4 ASIP TBC1D3B FHL1 HEPACAM TSHZ1 SCRT1 ERVFRD-1 GCM2 SPDYE11 PCDH8 CELA2A TM4SF1 OVOL2 ITLN2 SLC32A1 NXNL1 VPS33B CLDN9 EPX
ATOH8 ETV4 TEX13D LHX2 CLEC14A VSX1 MYPN LEMD1 PSKH2 TAS2R19 TPST1 DNAH8 MAPK11 CD209 HES2 PRB4 BHLHA15 WTAP ITGB7 ACTL10 H4C14 POLN COX6A2 ENC1 IL21R
PLA2G4E DSPP CEBPA TCEA3 PGGHG ZP1 ASPA EPGN GASK1B TFEC B4GALT6 TEX53 MAGEC3 BIN2 SRM ECM1 METTL15 MR1 LBHD1 ICAM2 TRIM21 HBA2 PTGS2 CA6 KLK4
FGFBP3 NXPH4 SMCO3 LSS MAPK8IP2 RGSL1 GOLGA8R DCK KLK12 CIDEA TBX10 PITX1 DUSP11 TRIM29 NPIPA2
